Organism: Homo sapiens
Source: Enrichr library LINCS L1000 Chem Pert
Set type: genes differentially expressed after treatment with a drug or compound
Resource: https://clue.io/

Up-regulated or higher (117):
- GAP43 (growth associated protein 43)
- B9D2 (B9 domain containing 2)
- IL5RA (interleukin 5 receptor subunit alpha)
- TAF6 (TATA-box binding protein associated factor 6)
- DTNA (dystrobrevin alpha)
- CAPZA2 (capping actin protein of muscle Z-line subunit alpha 2)
- CENPC (centromere protein C)
- CCDC86 (coiled-coil domain containing 86)
- FGF14 (fibroblast growth factor 14)
- NREP (neuronal regeneration related protein)
- PHC1 (polyhomeotic homolog 1)
- CCP110 (centriolar coiled-coil protein 110)
- ADAMTS13 (ADAM metallopeptidase with thrombospondin type 1 motif 13)
- EXT1 (exostosin glycosyltransferase 1)
- TRIM13 (tripartite motif containing 13)
- BSPRY (B-box and SPRY domain containing)
- BMP10 (bone morphogenetic protein 10)
- HACD3 (3-hydroxyacyl-CoA dehydratase 3)
- IGHM (immunoglobulin heavy constant mu)
- ADRA1A (adrenoceptor alpha 1A)
- INO80B (INO80 complex subunit B)
- BTG1 (BTG anti-proliferation factor 1)
- LGI1 (leucine rich glioma inactivated 1)
- SPATA6 (spermatogenesis associated 6)
- SIRT3 (sirtuin 3)
- C1orf54 (chromosome 1 open reading frame 54)
- RNF34 (ring finger protein 34)
- LHX1 (LIM homeobox 1)
- KRT4 (keratin 4)
- APBA1 (amyloid beta precursor protein binding family A member 1)
- ARIH1 (ariadne RBR E3 ubiquitin protein ligase 1)
- NOS3 (nitric oxide synthase 3)
- IL16 (interleukin 16)
- CLDN15 (claudin 15)
- ITGB5 (integrin subunit beta 5)
- CYP1A2 (cytochrome P450 family 1 subfamily A member 2)
- TFPI (tissue factor pathway inhibitor)
- AKAP13 (A-kinase anchoring protein 13)
- KNL1 (kinetochore scaffold 1)
- DICER1 (dicer 1, ribonuclease III)
- TRPM3 (transient receptor potential cation channel subfamily M member 3)
- MT1G (metallothionein 1G)
- TLCD3A (TLC domain containing 3A)
- C1orf35 (chromosome 1 open reading frame 35)
- ATG5 (autophagy related 5)
- AP1S1 (adaptor related protein complex 1 subunit sigma 1)
- ARHGAP12 (Rho GTPase activating protein 12)
- RASGRP2 (RAS guanyl releasing protein 2)
- GOLGA2 (golgin A2)
- MLEC (malectin)
- PTGES (prostaglandin E synthase)
- LMO4 (LIM domain only 4)
- OR1D2 (olfactory receptor family 1 subfamily D member 2)
- FN1 (fibronectin 1)
- PLCE1 (phospholipase C epsilon 1)
- UTP14A (UTP14A small subunit processome component)
- SYNRG (synergin gamma)
- NPPB (natriuretic peptide B)
- PAX4 (paired box 4)
- EDA (ectodysplasin A)
- IGLV6-57 (immunoglobulin lambda variable 6-57)
- KDM5B (lysine demethylase 5B)
- AOX1 (aldehyde oxidase 1)
- SLC14A2 (solute carrier family 14 member 2)
- CPN2 (carboxypeptidase N subunit 2)
- EID1 (EP300 interacting inhibitor of differentiation 1)
- DOCK1 (dedicator of cytokinesis 1)
- KAZALD1 (Kazal type serine peptidase inhibitor domain 1)
- GINS3 (GINS complex subunit 3)
- MARS1 (methionyl-tRNA synthetase 1)
- CLCNKB (chloride voltage-gated channel Kb)
- IL2RB (interleukin 2 receptor subunit beta)
- PTK2B (protein tyrosine kinase 2 beta)
- PTMA (prothymosin alpha)
- IFI44L (interferon induced protein 44 like)
- CSK (C-terminal Src kinase)
- EPS15 (epidermal growth factor receptor pathway substrate 15)
- NPAS2 (neuronal PAS domain protein 2)
- INTS9 (integrator complex subunit 9)
- ACTB (actin beta)
- IDUA (alpha-L-iduronidase)
- PHGDH (phosphoglycerate dehydrogenase)
- EMILIN1 (elastin microfibril interfacer 1)
- PLPBP (pyridoxal phosphate binding protein)
- KLHL21 (kelch like family member 21)
- PRX (periaxin)
- HSP90B1 (heat shock protein 90 beta family member 1)
- CYP51A1 (cytochrome P450 family 51 subfamily A member 1)
- ARF6 (ARF GTPase 6)
- PRPSAP2 (phosphoribosyl pyrophosphate synthetase associated protein 2)
- ADH5 (alcohol dehydrogenase 5 (class III), chi polypeptide)
- HUNK (hormonally up-regulated Neu-associated kinase)
- CA14 (carbonic anhydrase 14)
- INF2 (inverted formin 2)
- INPP5B (inositol polyphosphate-5-phosphatase B)
- LOX (lysyl oxidase)
- COL4A3 (collagen type IV alpha 3 chain)
- PAX8 (paired box 8)
- ADRM1 (ADRM1 26S proteasome ubiquitin receptor)
- HAVCR1 (hepatitis A virus cellular receptor 1)
- MPC2 (mitochondrial pyruvate carrier 2)
- PWP1 (PWP1 homolog, endonuclein)
- KNG1 (kininogen 1)
- EPOR (erythropoietin receptor)
- CAPN10 (calpain 10)
- ZC3H7B (zinc finger CCCH-type containing 7B)
- DBI (diazepam binding inhibitor, acyl-CoA binding protein)
- ERG (ETS transcription factor ERG)
- UBR7 (ubiquitin protein ligase E3 component n-recognin 7)
- ITGA2B (integrin subunit alpha 2b)
- HNRNPA3 (heterogeneous nuclear ribonucleoprotein A3)
- POLR2I (RNA polymerase II subunit I)
- DMWD (DM1 locus, WD repeat containing)
- ATF2 (activating transcription factor 2)
- CNPY3 (canopy FGF signaling regulator 3)
- ABCA4 (ATP binding cassette subfamily A member 4)
- ABI2 (abl interactor 2)

Down-regulated or lower (77):
- ALOX5AP (arachidonate 5-lipoxygenase activating protein)
- BID (BH3 interacting domain death agonist)
- NFKBIE (NFKB inhibitor epsilon)
- HAUS7 (HAUS augmin like complex subunit 7)
- CLN3 (CLN3 lysosomal/endosomal transmembrane protein, battenin)
- ADM (adrenomedullin)
- GGTLC2 (gamma-glutamyltransferase light chain 2)
- SKP1 (S-phase kinase associated protein 1)
- ARID5B (AT-rich interaction domain 5B)
- SNTB2 (syntrophin beta 2)
- DHRS9 (dehydrogenase/reductase 9)
- ACSBG1 (acyl-CoA synthetase bubblegum family member 1)
- DNPH1 (2'-deoxynucleoside 5'-phosphate N-hydrolase 1)
- JTB (jumping translocation breakpoint)
- DEGS1 (delta 4-desaturase, sphingolipid 1)
- AURKA (aurora kinase A)
- AP3S2 (adaptor related protein complex 3 subunit sigma 2)
- PRB1 (proline rich protein BstNI subfamily 1)
- ABHD5 (abhydrolase domain containing 5, lysophosphatidic acid acyltransferase)
- ASAP3 (ArfGAP with SH3 domain, ankyrin repeat and PH domain 3)
- C6orf62 (chromosome 6 open reading frame 62)
- RETREG2 (reticulophagy regulator family member 2)
- BRD4 (bromodomain containing 4)
- SYPL1 (synaptophysin like 1)
- APOC4 (apolipoprotein C4)
- DSCR4 (Down syndrome critical region 4)
- PUM2 (pumilio RNA binding family member 2)
- BLVRA (biliverdin reductase A)
- ADCK2 (aarF domain containing kinase 2)
- GATA3 (GATA binding protein 3)
- AGPAT4 (1-acylglycerol-3-phosphate O-acyltransferase 4)
- DNAJC4 (DnaJ heat shock protein family (Hsp40) member C4)
- COPZ1 (coat protein complex I subunit zeta 1)
- STAT5B (signal transducer and activator of transcription 5B)
- BCAT2 (branched chain amino acid transaminase 2)
- CDC14B (cell division cycle 14B)
- GP2 (glycoprotein 2)
- ADCY2 (adenylate cyclase 2)
- HROB (homologous recombination factor with OB-fold)
- ARRB2 (arrestin beta 2)
- CXCL2 (C-X-C motif chemokine ligand 2)
- CPS1-IT1 (CPS1 intronic transcript 1)
- AMPD2 (adenosine monophosphate deaminase 2)
- ARF1 (ARF GTPase 1)
- DRD1 (dopamine receptor D1)
- ACRV1 (acrosomal vesicle protein 1)
- FUBP1 (far upstream element binding protein 1)
- CASP10 (caspase 10)
- DOK2 (docking protein 2)
- ACO2 (aconitase 2)
- CPLANE1 (ciliogenesis and planar polarity effector complex subunit 1)
- CACNB1 (calcium voltage-gated channel auxiliary subunit beta 1)
- GABRA4 (gamma-aminobutyric acid type A receptor subunit alpha4)
- ERG (ETS transcription factor ERG)
- CPS1 (carbamoyl-phosphate synthase 1)
- ATG3 (autophagy related 3)
- COL8A1 (collagen type VIII alpha 1 chain)
- MYC (MYC proto-oncogene, bHLH transcription factor)
- MTCL1 (microtubule crosslinking factor 1)
- ARHGAP25 (Rho GTPase activating protein 25)
- NALF2 (NALCN channel auxiliary factor 2)
- DEPDC5 (DEP domain containing 5, GATOR1 subcomplex subunit)
- ATF7IP (activating transcription factor 7 interacting protein)
- ZNF821 (zinc finger protein 821)
- XBP1 (X-box binding protein 1)
- BIRC7 (baculoviral IAP repeat containing 7)
- FEZ2 (fasciculation and elongation protein zeta 2)
- PVRIG (PVR related immunoglobulin domain containing)
- ASGR2 (asialoglycoprotein receptor 2)
- GTF2H4 (general transcription factor IIH subunit 4)
- CCL18 (C-C motif chemokine ligand 18)
- KNOP1 (lysine rich nucleolar protein 1)
- TMCO1 (transmembrane and coiled-coil domains 1)
- DHRS2 (dehydrogenase/reductase 2)
- CPNE6 (copine 6)
- TRAPPC13 (trafficking protein particle complex subunit 13)
- ADAM17 (ADAM metallopeptidase domain 17)

Set: CPC014 A549 6H-k784-3188-10.0
